Organism: Homo sapiens
Source: Enrichr library RNAseq Automatic GEO Signatures Human
Set type: genes differentially expressed between conditions of a GEO RNA-seq study

Up-regulated or higher (250):
ACKR3 ACSL4 ADAMTS4 ADAMTS9 AKR1C1 AKR1C2 AMOTL2 AMPD3 APOL3 ATF3 ATP2B1 B3GNT5 BCL2 BCL2A1 BDKRB1 BDKRB2 BIRC3 BPGM BTG2 C11orf96 C1QTNF1 C2CD4A C2CD4B C3orf52 CBR3
CCL2 CCL20 CCL3 CCL4L2 CCL5 CD274 CD44 CD83 CDK6 CEBPB CEMIP2 CFB CITED4 CLEC2D COXFA4L3 CPEB2 CSF1 CSF2 CSF3 CSRNP1 CSRP2 CTC-311G1.1 CTC-311G1.2 CX3CL1 CXCL1
CXCL2 CXCL3 CXCL5 CXCL6 CXCL8 CYB5R2 CYLD CYP3A5 CYP7A1 CYP7B1 DDIT4 DENND5A DGKI DUSP16 DUSP5 EGLN3 EHD1 ELF3 ELOVL7 ENC1 EREG ESM1 F3 FAM222A FGF10
FOXP1 G0S2 GABRA4 GBP1P1 GBP2 GBP3 GCH1 GCSAM GFPT2 GK GLULP5 GOLGA6C GPR84 GRAMD2B GSAP HBEGF HIVEP2 ICAM1 ICAM4 ID2 IER3 IER5 IFNAR2 IFNGR2 IL10
IL15RA IL17RB IL18R1 IL1A IL1B IL6 IL7 IL7R INHBA IRAK2 IRF1 IRF4 ITPKC JAG1 JUN JUNB KDM7A KDR KLF5 LAMB3 LAMC2 LCN2 LGALSL LIF LPXN
LRFN5 LRRC49 LRRC8C MACC1 MAP3K8 MAPKAPK2 MAPKBP1 MARCHF3 MAST4 MEIS1 MFSD2A MMP1 MMP10 MMP12 MMP13 MOB3C MSC MTMR7 MTSS1 MXD1 MYB NABP1 NAMPTP1 NCOA7 NEDD9
NFKB1 NFKBIA NFKBIE NFKBIZ NINJ1 NKX3-1 NMI NOCT NOD2 NOS2 NPL NR4A3 NRG1 NRP2 OGFRL1 PARP14 PDE7A PGM2L1 PHLDB2 PIGA PIM1 PIM3 PLAT PLAU PLK2
PLK3 PMAIP1 PNRC1 PPP1R15A PPP1R15B PPP4R4 PRDM1 PTGES PTGS2 PTX3 RASD1 RASL11A RBM43 RGS16 RIPK2 RIPK4 RND1 RNF144B RNF175 RNF19B ROS1 RP11-55C6.1 RP11-75L1.2 RSPO3 SAV1
SDC4 SELE SGPP2 SHB SLC25A37 SLC2A1 SLC2A6 SLC39A14 SLC41A2 SLC7A2 SLC9C1 SLFN5 SMAD7 SMOX SOCS3 SOD2 SPSB4 STAT5A STEAP2 STX11 SULT1C4 TFPI2 THAP10 TIFA TJP2
TLCD1 TLNRD1 TLR2 TNF TNFAIP2 TNFAIP3 TNFAIP6 TNFAIP8 TNFRSF10B TNFRSF9 TNFSF15 TNFSF9 TRAF1 TRIB1 TRIM36 TSLP USP12 USP43 VCAM1 VEGFA WTAP WTAPP1 ZC3H12A ZC3H12C ZNF697

Down-regulated or lower (250):
KDM4A, AC107982.4, TRIL, FIGN, ABHD15, KCTD2, ARHGEF28, CIPC, IL1R1, DDX43P1, SYDE2, KBTBD7, FZD8, CXXC4, GDI2P2, RUNX1T1, KIAA0513, ZNF398, CCN1, USP51, CLEC18A, PAX9, KBTBD3, GCLC, TIGD2,
CDC50B, PLCG1, FGF14, ZNF248, KMT5C, FAM13A, SIX4, RFESD, DACT1, FAM133CP, MFAP3L, NSD1, DCP1B, RSPO2, RP1-152L7.5, TGFBRAP1, LCA5, ZNF385D, SLC40A1, CYP1A1, FAM50B, SMAD9, HJURP, ARHGEF3, HOXA13,
CTA-444M12.3, PLCD1, TP53INP1, ZNF69, RP1-131F15.2, HSPD1P11, ELOVL6, SYBU, ZFP69, INKA1, DNM3, SSH2, TENT5A, MAP2K6, ELOA3P, CCDC8, ZNF174, ZKSCAN4, HOXA5, ZBTB16, RP11-1023L17.1, RP11-162G10.1, HDAC5, HR, CEP126,
MBLAC2, DISP1, FANCC, PSRC1, TCP11L2, FRMD4B, MDFI, ZNF740, ANK3, TMEM100, HSPA8P16, MUM1, LRIG3, GDF5, SOX8, POLR3B, FBXO10, OSBPL7, STOX2, NSD3, PRTG, PPFIA4, ANP32A, CYP2R1, LDLRAP1,
CAMKK1, MTUS1, HOXA9, GLCCI1, RAP2B, TMEM26, ZMYM3, DEPP1, KDM3A, SH2D4A, SIX2, JMY, RIMKLBP2, ZNF608, PLEKHF1, PCDH18, KAT14, HMOX1, ARHGEF37, LDB1, TXNIP, SRRM3, ZNF214, KLHL34, ZNF439,
CALHM2, ATF7IP, DUSP7, IER5L, TDRD6, PDK4, IFFO1, WLS, CCNG2, SPTSSB, TSC22D3, ZNF862, STARD5, DLX6, SLC38A2, SCIN, ZNF658B, C7orf25, ZNF624, HOXA11, DIXDC1, KIAA0408, ZC3HAV1L, CBX3P3, SERBP1P6,
POLRMT, SH3BP4, GAB1, PITX1, SIX1, KL, JADE1, CXXC1, KNOP1P4, ANKH, ZNF521, MKS1, ASB13, ALKBH8, GPAM, ANKZF1, USP35, CITED2, ZNF681, NOL8, IL16, CDKN1C, H1-9P, ZNF717, ZNF292,
SOD2P1, ZNF607, STON1, CNKSR2, TMEM14EP, RHOBTB1, NKX3-2, H2AX, RNF152, POLR1HASP, PROSER2, SNX18, SLC25A27, LZTS2, PGAM1P10, PDS5B, CKAP2, CLVS2, SLC2A12, ZBTB9, PGAM1P5, SESN1, GAS1, GCNT1, RP11-210N13.1,
CTBP2P8, XKR8, AC073109.2, KBTBD6, ZBTB18, ZNF395, ZNF689, PRKAB2, SLC26A6, PTPDC1, HOXA10, FHL2, WEE1, PPP1R3B, KLF15, BTBD3, SMAD6, TIPE3, NCKIPSD, TNK1, PIGM, APC, C15orf61, CARD10, UBTF,
RP11-834C11.7, VDAC2P1, MAMSTR, NHERF2, THUMPD2, ADORA1, SPATA7, WWP2, FAXDC2, TMEM86A, CH17-431G21.1, TEF, ERICH3, LSP1, FAM217B, LURAP1L, SMLR1, ATG4C, ATP7B, ZMYND8, IMPG1, SOX6, TRMT1L, NET1, KBTBD11

Gene set: 4H Il-1B Stimulation Chondrocytes GSE74220 1
Study: GSE74220
